Gene list: pindolol-4496
Species: Homo sapiens
Database: Harmonizome dataset CMAP Signatures of Differentially Expressed Genes for Small Molecules
Set type: small molecule perturbation
Association: gene-small molecule associations by differential expression of gene following small molecule perturbation
Measurement: gene expression by microarray

Increased expression (100):
- ADAMTS13 (ADAM metallopeptidase with thrombospondin type 1 motif 13)
- ADGRA2 (adhesion G protein-coupled receptor A2)
- AMPD3 (adenosine monophosphate deaminase 3)
- ANP32A-IT1 (ANP32A intronic transcript 1)
- AQP3 (aquaporin 3 (Gill blood group))
- ASPN (asporin)
- ATM (ATM serine/threonine kinase)
- ATP9B (ATPase phospholipid transporting 9B)
- B9D2 (B9 domain containing 2)
- BTF3P11 (basic transcription factor 3 pseudogene 11)
- C2CD2L (C2CD2 like)
- CA9 (carbonic anhydrase 9)
- CCDC198 (coiled-coil domain containing 198)
- CCP110 (centriolar coiled-coil protein 110)
- CD68 (CD68 molecule)
- CEACAM3 (CEA cell adhesion molecule 3)
- CEP152 (centrosomal protein 152)
- CHRNA4 (cholinergic receptor nicotinic alpha 4 subunit)
- CHRNB2 (cholinergic receptor nicotinic beta 2 subunit)
- COX6A2 (cytochrome c oxidase subunit 6A2)
- CPA2 (carboxypeptidase A2)
- CREB3L1 (cAMP responsive element binding protein 3 like 1)
- CUZD1 (CUB and zona pellucida like domains 1)
- DMPK (DM1 protein kinase)
- DOCK10 (dedicator of cytokinesis 10)
- ECE1 (endothelin converting enzyme 1)
- ETS1 (ETS proto-oncogene 1, transcription factor)
- EVI2A (ecotropic viral integration site 2A)
- FUT2 (fucosyltransferase 2 (H blood group))
- GATM (glycine amidinotransferase)
- GLB1L (galactosidase beta 1 like)
- GNL3L (G protein nucleolar 3 like)
- GPATCH4 (G-patch domain containing 4 (gene/pseudogene))
- GRIN1 (glutamate ionotropic receptor NMDA type subunit 1)
- GYG2 (glycogenin 2)
- HHAT (hedgehog acyltransferase)
- HIRA (histone cell cycle regulator)
- HR (HR lysine demethylase and nuclear receptor corepressor)
- HSPG2 (heparan sulfate proteoglycan 2)
- IDI2-AS1 (IDI2 antisense RNA 1)
- IFITM1 (interferon induced transmembrane protein 1)
- IL22 (interleukin 22)
- IRF2BP1 (interferon regulatory factor 2 binding protein 1)
- ISG20L2 (interferon stimulated exonuclease gene 20 like 2)
- KANSL1L (KAT8 regulatory NSL complex subunit 1 like)
- KCNIP1 (potassium voltage-gated channel interacting protein 1)
- KCTD14 (potassium channel tetramerization domain containing 14)
- KIRREL1 (kirre like nephrin family adhesion molecule 1)
- KLHL22 (kelch like family member 22)
- LATS1 (large tumor suppressor kinase 1)
- LILRB3 (leukocyte immunoglobulin like receptor B3)
- LRRFIP1 (LRR binding FLII interacting protein 1)
- MAPRE2 (microtubule associated protein RP/EB family member 2)
- MDM2 (MDM2 proto-oncogene)
- MEAK7 (MTOR associated protein MEAK7)
- MINDY2 (MINDY lysine 48 deubiquitinase 2)
- MMP11 (matrix metallopeptidase 11)
- NTF3 (neurotrophin 3)
- OAS2 (2'-5'-oligoadenylate synthetase 2)
- OMG (oligodendrocyte myelin glycoprotein)
- OR1G1 (olfactory receptor family 1 subfamily G member 1)
- PACS1 (phosphofurin acidic cluster sorting protein 1)
- PDCD6 (programmed cell death 6)
- PEX16 (peroxisomal biogenesis factor 16)
- PIP5K1A (phosphatidylinositol-4-phosphate 5-kinase type 1 alpha)
- PLA2G10 (phospholipase A2 group X)
- PPP4R4 (protein phosphatase 4 regulatory subunit 4)
- PRELID3A (PRELI domain containing 3A)
- PRKCE (protein kinase C epsilon)
- PRORP (protein only RNase P catalytic subunit)
- RAB3GAP2 (RAB3 GTPase activating non-catalytic protein subunit 2)
- RANBP1 (RAN binding protein 1)
- REPS1 (RALBP1 associated Eps domain containing 1)
- RGS4 (regulator of G protein signaling 4)
- RND1 (Rho family GTPase 1)
- RNF125 (ring finger protein 125)
- RPL35A (ribosomal protein L35a)
- S100A13 (S100 calcium binding protein A13)
- S1PR1 (sphingosine-1-phosphate receptor 1)
- SBNO1 (strawberry notch homolog 1)
- SFTPB (surfactant protein B)
- SIGLEC7 (sialic acid binding Ig like lectin 7)
- SPATS2L (spermatogenesis associated serine rich 2 like)
- STRA6 (signaling receptor and transporter of retinol STRA6)
- SUZ12P1 (SUZ12 pseudogene 1)
- TBL1X (transducin beta like 1 X-linked)
- TEX13A (testis expressed 13A)
- TIMM50 (translocase of inner mitochondrial membrane 50)
- TMEM212 (transmembrane protein 212)
- TMEM231 (transmembrane protein 231)
- TNFSF10 (TNF superfamily member 10)
- TNKS2 (tankyrase 2)
- TRIM3 (tripartite motif containing 3)
- USP29 (ubiquitin specific peptidase 29)
- VPS37A (VPS37A subunit of ESCRT-I)
- WDR62 (WD repeat domain 62)
- ZNF235 (zinc finger protein 235)
- ZNF407 (zinc finger protein 407)
- ZNF652 (zinc finger protein 652)
- ZNF79 (zinc finger protein 79)

Decreased expression (95):
EGF, CDK6, DCLRE1A, CDHR2, SUPT3H, HLA-DMA, FCGR2A, LINS1, SRD5A3, MBTPS2, ODF2, TRAIP, SPIDR, CHRNB1, MRPL44, CBL, H3C3, LRRC37A4P, IFIT3, AURKC, KPTN, H3C8, GNA13, ISYNA1, ZSCAN31,
RNF39, FMO4, OR7E47P, APBB1, MYO1F, CD82, ZNF350, STON1, ZNF324, NPFFR1, PARP3, SLC5A5, ARMCX4, CHM, ASB7, BICRA, GRPR, KCNS1, RPL23AP32, MFSD6, SLC39A7, CATSPERZ, WDR25, TAOK1, DNAJC24,
GRB7, C14orf93, CCNT1, CCNO, CDK5RAP2, FBXL7, TRIM25, CAPN5, DNAJC28, LY86, ZNF510, GMPR, KCNS3, ADAM15, MUC3A, HOXA1, KLRG1, TMSB15A, NUDT13, HYAL3, PER3, USP19, LMO7, ZNF197, LOC257152,
ZNF667, ADGRB2, ATG10, NRTN, LMAN1, CISH, COLGALT2, DNAAF11, CTSD, TRPV1, THOP1, CES3, ZNF702P, GCNT2, DGKE, SMR3A, FSD1, FAM120C, STRN, TAF5L
